Organism: Homo sapiens
Source: DSigDB
Evidence: expression signature from Connectivity Map microarrays

Down in HL60 cells (1):
- PLOD2 (procollagen-lysine,2-oxoglutarate 5-dioxygenase 2)

Up in MCF7 cells (1):
CYP26A1

Down in PC3 cells (1):
CYP1B1

Up in PC3 cells (1):
PIP5K1A

Compound: enilconazole
